# AZD1390_NCI-H23

Organism: Homo sapiens
Source: Harmonizome dataset Tahoe Therapeutics Tahoe 100M Perturbation Atlas
Set type: drug perturbation
Association: gene-drug perturbation associations by differential expression of gene following drug perturbation
Measurement: gene expression by RNA-seq

AZD1390 perturbation in NCI-H23 cell line (Tahoe Therapeutics)

Increased expression (100):
GAPDH, EEF2, VIM, TMSB10, PABPC1, AKAP12, HSP90AB1, RPS4X, HSP90AA1, EGR1, TPI1, FTL, LOC102724023, TXNRD1, ACTG1, HSPA5, POLR2A, YBX1, RPL8, COPA, HSPD1, HSP90B1, TPM2, RAB7A, LDHA,
CSDE1, GNAS, PFN1, RPL35A, TIPARP, HERC4, SRRM2, EIF4A1, SMAD3, PTMA, RPS8, RPL23, IFI6, RPLP1, PPDPF, LOC112694756, RPL3, ZCCHC7, VMP1, LDHB, TLN1, NR4A3, RPS19, GSTP1, YWHAB,
RACK1, ATP5F1B, TUBB, HDGF, JUN, UBC, POTEF, RPS3, CYP1B1, NR4A2, NACA, ERO1A, S100A10, ZFP36L1, AGO2, SEMA3C, P4HB, BSG, MEF2D, CALR, KRT18, TAGLN2, FOS, IER3, SCD,
EEF1G, UBB, HLA-B, ATP1B3, WASF2, NFE2L2, ADIPOR2, FLNA, KLF6, FOSB, SEC31A, LMAN1, PER1, SRSF3, SMIM44, RPL12, TAPBP, CCNL1, PSMA7, NCOA7, MORF4L2, RPL11, UBAP2L, TOMM20, ENO1

Decreased expression (100):
- TFPI2 (tissue factor pathway inhibitor 2)
- KPNA4 (karyopherin subunit alpha 4)
- NIPBL (NIPBL cohesin loading factor)
- GRAMD1B (GRAM domain containing 1B)
- RTN4 (reticulon 4)
- TM4SF1 (transmembrane 4 L six family member 1)
- IMMP2L (inner mitochondrial membrane peptidase subunit 2)
- ZFAND3 (zinc finger AN1-type containing 3)
- XPO1 (exportin 1)
- ERRFI1 (ERBB receptor feedback inhibitor 1)
- CALM2 (calmodulin 2)
- NPM1 (nucleophosmin 1)
- IGF2BP3 (insulin like growth factor 2 mRNA binding protein 3)
- AGAP1 (ArfGAP with GTPase domain, ankyrin repeat and PH domain 1)
- THSD4 (thrombospondin type 1 domain containing 4)
- MKI67 (marker of proliferation Ki-67)
- MED13L (mediator complex subunit 13L)
- EXOC4 (exocyst complex component 4)
- SMC4 (structural maintenance of chromosomes 4)
- HNRNPA2B1 (heterogeneous nuclear ribonucleoprotein A2/B1)
- KDM2A (lysine demethylase 2A)
- BZW1 (basic leucine zipper and W2 domains 1)
- PPP6R3 (protein phosphatase 6 regulatory subunit 3)
- ZBTB20 (zinc finger and BTB domain containing 20)
- EEF1A1 (eukaryotic translation elongation factor 1 alpha 1)
- RB1CC1 (RB1 inducible coiled-coil 1)
- PHIP (PHIP subunit of CUL4-Ring ligase complex)
- USP34 (ubiquitin specific peptidase 34)
- ZNF292 (zinc finger protein 292)
- WDPCP (WD repeat containing planar cell polarity effector)
- MACF1 (microtubule actin crosslinking factor 1)
- STK4 (serine/threonine kinase 4)
- MNAT1 (MNAT1 component of CDK activating kinase)
- SLC2A3 (solute carrier family 2 member 3)
- CENPF (centromere protein F)
- RPS2 (ribosomal protein S2)
- ANO6 (anoctamin 6)
- MDM2 (MDM2 proto-oncogene)
- UBE2E2 (ubiquitin conjugating enzyme E2 E2)
- ERC1 (ELKS/RAB6-interacting/CAST family member 1)
- PPME1 (protein phosphatase methylesterase 1)
- RAB10 (RAB10, member RAS oncogene family)
- KDM3A (lysine demethylase 3A)
- PUM2 (pumilio RNA binding family member 2)
- PTK2 (protein tyrosine kinase 2)
- KTN1 (kinectin 1)
- CLTC (clathrin heavy chain)
- TRIO (trio Rho guanine nucleotide exchange factor)
- YBX3 (Y-box binding protein 3)
- BRWD3 (bromodomain and WD repeat domain containing 3)
- PPP2R5E (protein phosphatase 2 regulatory subunit B'epsilon)
- MMP12 (matrix metallopeptidase 12)
- TOP2A (DNA topoisomerase II alpha)
- CCND2 (cyclin D2)
- ARID2 (AT-rich interaction domain 2)
- DLGAP5 (DLG associated protein 5)
- SMCHD1 (structural maintenance of chromosomes flexible hinge domain containing 1)
- SRPK2 (SRSF protein kinase 2)
- TAS2R14 (taste 2 receptor member 14)
- ZNF638 (zinc finger protein 638)
- JMJD1C (jumonji domain containing 1C)
- SPTBN1 (spectrin beta, non-erythrocytic 1)
- SAMD4A (sterile alpha motif domain containing 4A)
- PCNX1 (pecanex 1)
- PTPN12 (protein tyrosine phosphatase non-receptor type 12)
- CEP192 (centrosomal protein 192)
- FNIP1 (folliculin interacting protein 1)
- ITGA2 (integrin subunit alpha 2)
- ROCK2 (Rho associated coiled-coil containing protein kinase 2)
- BBX (BBX high mobility group box domain containing)
- GBE1 (1,4-alpha-glucan branching enzyme 1)
- OGA (O-GlcNAcase)
- EIF4G2 (eukaryotic translation initiation factor 4 gamma 2)
- RAD51B (RAD51 paralog B)
- CCDC91 (coiled-coil domain containing 91)
- SPIDR (scaffold protein involved in DNA repair)
- CDK19 (cyclin dependent kinase 19)
- RICTOR (RPTOR independent companion of MTOR complex 2)
- CKAP5 (cytoskeleton associated protein 5)
- ASPM (assembly factor for spindle microtubules)
- ARID1B (AT-rich interaction domain 1B)
- MDGA2 (MAM domain containing glycosylphosphatidylinositol anchor 2)
- GPSM2 (G protein signaling modulator 2)
- WDR70 (WD repeat domain 70)
- MYCBP2 (MYC binding protein 2)
- NCAPD2 (non-SMC condensin I complex subunit D2)
- DDAH1 (dimethylarginine dimethylaminohydrolase 1)
- COA1 (cytochrome c oxidase assembly factor 1)
- SRPK1 (SRSF protein kinase 1)
- ANKRD12 (ankyrin repeat domain 12)
- WNK1 (WNK lysine deficient protein kinase 1)
- MIPOL1 (mirror-image polydactyly 1)
- SENP6 (SUMO specific peptidase 6)
- UBR5 (ubiquitin protein ligase E3 component n-recognin 5)
- DNAH14 (dynein axonemal heavy chain 14)
- MYH9 (myosin heavy chain 9)
- PRIM2 (DNA primase subunit 2)
- ADAM17 (ADAM metallopeptidase domain 17)
- CENPE (centromere protein E)
- APP (amyloid beta precursor protein)
